Set: CPC014 VCAP 6H-hy-50878-10.0
Species: Homo sapiens
Database: Enrichr library LINCS L1000 Chem Pert
Set type: genes differentially expressed after treatment with a drug or compound
Resource: https://clue.io/

Up-regulated or higher (32):
CIZ1, CLN8, FAM149B1, NOTCH1, COPS8, SEC22B, ABL1, CLIP1, ZWINT, NAXD, NCR3, KIF5C, CDK10, CCKBR, PAGR1, SHB, SORBS3, CSNK2A1, ZWILCH, ANKRD10, CFAP45, CASQ2, EPS15, ECEL1, MSH6,
CA12, ARHGAP28, ZXDC, EP400, RASGRF1, CLTA, CRISP1

Down-regulated or lower (43):
BTBD7, GYG2, APLNR, TCP11L1, AKAP13, ITGB2, MBNL2, AKT1, RBM15B, MCM3, GNPDA1, ADAMTS7, PLS1, APOE, ACAT2, CD84, GNAS, PIGB, ATG9A, CORO1A, IL1B, MPC2, PSMD2, SCP2, PSMC6,
PTPRF, DPYD, DOP1A, PVRIG, USP22, SKIC2, GRM8, CLDN18, CLEC4M, CDKN2D, TPD52L2, ICAM3, ARL6IP1, AKR1C1, ATP6V1D, CALU, HLA-DRA, HNRNPH2
